Organism: Homo sapiens
Source: Harmonizome dataset Tahoe Therapeutics Tahoe 100M Perturbation Atlas
Set type: drug perturbation
Association: gene-drug perturbation associations by differential expression of gene following drug perturbation
Measurement: gene expression by RNA-seq

Increased expression (100):
YBX3 GAPDH NAP1L1 TAF1D PPFIBP1 ANKRD28 BIRC3 DERA FTH1 IGFBP3 EIF2S2 BASP1 SMC5 CXCL8 PHLDB2 TOP2A RPS3 PITPNC1 MYO9A GIGYF2 CRIM1 MBNL1 MCTP1 CALU KIAA1958
RTN4 PCBP2 PRKDC ATP11B DST RAB2A PRPF8 SRRM2 DCBLD2 NR4A3 H1-0 NPM1 PALM2AKAP2 SCAF8 PHIP CDK6 EIF4A1 WAC ARID2 BRAF RBM27 PJA2 DPYD USP9X GPRC5A
CTNNAL1 EXOC6B SEC16A PICALM PTPN14 ANTXR2 ARIH1 ATP13A3 BCLAF1 CCNL1 CSNK1A1 NCOA6 CHD1 TENT2 STAT1 SEC62 HIVEP2 HMG20A CCNT2 ATP2B1 TTBK2 NAMPT ACTG1 MAP2K5 TRIM38
UBE2B MED13L ZNF292 NPTN PRRC2B RPN2 SMCHD1 PRKCE CLINT1 FBXW7 MCM8 NPAT SBNO1 MTMR14 TPR POT1 CDC5L LDLR TXNRD1 SH3GL3 CASP8AP2 RUNX1 ZNF652 FAR1 HSDL2

Decreased expression (100):
MT2A, HSP90B1, WSB1, HSPA5, ZC3HAV1, PKM, FTL, SERPINE2, PLOD2, TMSB10, HILPDA, RPS13, FNDC3B, RAB1A, ZSWIM6, RPL35A, NAV2, RNF213, VIM, PDGFA, NCEH1, UBE2E1, TAOK3, RPS29, HMGA2,
RAI14, CCNH, IER3, TPT1, RAP1B, PRKCA, RPL37A, ARMH4, NFE2L2, RPS27A, DHX34, INTS6, LRRFIP1, RBPJ, SDCBP, DDX24, ARID4B, MYO9B, PABPC1, ZBTB1, FRMD6, HSP90AA1, MATR3, RPL38, PODXL,
UBE2Z, DYNLRB1, SPATS2L, DCAF7, TANC2, RPL7A, SH3KBP1, SEMA4B, SLC25A37, CCND1, FAM177A1, ANKLE2, RERE, LGALS1, SCD, RPS11, ASH1L, PRG2, GPC5, LRCH3, ERO1A, RPL19, LOC112694756, TAOK1, CREBBP,
GALNT2, MARCHF7, ASPH, B2M, CDC42SE2, USP36, LUC7L2, RNF145, ZNF609, PRSS23, RPL31, TBCA, LARP4B, S100A9, IGF2BP3, AAGAB, ITFG2, FERMT2, FBXO11, VDAC1, PMEPA1, FRYL, ATG7, PCNX2, TPX2

Gene list: Talc_SW 1271
Talc perturbation in SW 1271 cell line (Tahoe Therapeutics)
